Organism: Homo sapiens
Source: Enrichr library LINCS L1000 Chem Pert
Set type: genes differentially expressed after treatment with a drug or compound
Resource: https://clue.io/

Up-regulated or higher (39):
MARCO ROBO1 CDH1 PRAME MAF COL6A3 STEAP1 IGKC LGALS3BP ANOS1 IFI6 SC5D PAN2 FN1 PALLD FABP5 FBP1 IL32 HLA-DQA1 COL11A1 IGFBP2 POSTN IGL LCP1 MAGEA3
SORD TMEM45A MAGEA6 CHN2 CXCL8 ACOT7 SPP1 COX7A1 ADAM8 TGFBI MMP9 JAG1 CDKN1C COL6A2

Down-regulated or lower (32):
SNAP25, PSMB8, EIF5, TNS3, AURKA, PFKFB3, CCNE2, MEF2C, GABBR2, SMAGP, AUTS2, VAV3, SCGB1D2, C2CD2, C14orf132, CRISP3, NR3C1, SCGB2A2, GNAI1, PODXL, CCNF, CA12, AKR1C2, AGR2, HILPDA,
GLUL, RBM47, OLFM1, MYLK, CRIM1, LOX, IGFBP6

Gene list: LJP006 MCF7 3H-PHA-793887-0.37
